Set: HAT1
Organism: Homo sapiens
Source: Harmonizome dataset LINCS L1000 CMAP CRISPR Knockout Consensus Signatures
Set type: gene perturbation
Association: gene-gene associations by differential expression of gene A following perturbation of gene B
Measurement: gene expression by L1000 assay
histone acetyltransferase 1. The protein encoded by this gene is a type B histone acetyltransferase (HAT) that is involved in the rapid acetylation of newly synthesized cytoplasmic histones, which are in turn imported into the nucleus for de novo deposition onto nascent DNA chains. Histone acetylation, particularly of histone H4, plays an important role in replication-dependent chromatin assembly. Specifically, this HAT can acetylate soluble but not nucleosomal histone H4 at lysines 5 and 12, and to a lesser degree, histone H2A at lysine 5. Alternatively spliced transcript variants have been identified for this gene. [provided by RefSeq, Jun 2009] (NCBI Entrez Gene Database, 8520)
Link: https://ncbi.nlm.nih.gov/gene/8520

Increased expression (249):
MAGEA3, ADM, FABP7, AKAP12, PI3, MAGEA12, TCN1, TUBB2A, FABP5, ANXA1, KLK10, GATM, FABP4, TDO2, KRT5, CD36, SORL1, GAL, RPA3, KRT6A, FCGBP, PCK1, PLIN2, WDR7, SERPINB3,
ITM2A, PLXNC1, SERPINF1, ARID4A, SERPINB5, PTPRZ1, PHLDA1, C1QB, NIBAN1, LTF, VAV3, SLPI, NELL2, CD55, ABHD6, TMEM255A, DDX11, TRIM29, CLEC2B, PCOLCE2, PLS3, UAP1, ARG1, CD44, NSG1,
CSRP2, KLK11, RRAGD, CXCL10, AP1S2, SNCA, CNTN1, IKBKE, KRT14, EIF5A, TADA2A, MARCKS, AEBP1, ENPEP, AMPD3, MAOB, WT1, CAV2, OSBPL1A, A2M, CDC20, VNN1, SERPINB4, GNAS, CMAHP,
DSG3, POLR3G, SGK1, S100P, TIMP1, ISG20, UPP1, DHRS2, AKR1B10, CPS1, KLK13, C3, CA2, CLPX, S100A2, TERT, GGH, TMEM176A, KRT23, PXDN, FGFBP1, TENT5A, KRT6B, AKT3, HSPA2,
AHNAK2, PSMD10, FXYD5, LGALS3BP, MOSPD1, KLK6, RCAN1, GCH1, NID2, SERPINB2, GSTA1, OXTR, PTGER4, RPS26, MSR1, PITX3, MEN1, ITGB4, DMTF1, SPRR3, STK10, VPS4B, DLK1, RARRES1, XPNPEP1,
PLP1, NRN1, HMGCS1, ACTB, PAN2, DTNA, ADGRG6, WASF1, CCNB1, CCP110, COBL, CDO1, KANK1, GYPC, ABLIM1, EPHA2, ST3GAL6, MT1X, BEX3, IL13RA2, IMPA1, C5AR1, LYPD3, TMEM176B, SPRR1B,
TNFAIP6, AQP9, PKP1, ADORA2B, VCL, SERPINB9, IGLL1, FYB1, F2RL1, TAP1, TMEM158, RFK, IFI27, PRKCA, PGAP4, GHITM, JAKMIP2, SET, ALG13, SMAD2, MARCHF3, AREG, UGP2, ENPP1, BBOX1,
CD59, VDAC2, CRLF3, CEACAM8, IL18, CP, TM4SF4, TYRP1, BEX4, PSMB9, WARS1, PLPBP, ZFP36, MBL2, IRF1, UGT2B28, FMO1, BAALC, SERPINE2, ASNS, FPR1, PPP1CC, PLK2, SPART, CD300A,
KRT13, NAMPT, SLC2A5, CAPN3, TMEM135, ACAT2, TM6SF1, GSTO1, GZMK, CYP2C8, CHI3L2, CYB5R4, ARRB2, ZBTB20, ACOT9, GFPT2, NLGN4X, CYBA, ARMCX1, PTGER2, CHRNA9, RHCG, FAR2, ARMCX6, PMP2,
APLNR, BCHE, LONP2, MAN1C1, SMURF2, ROPN1B, ERBB2, ZFPM2, JAM3, ADH1B, CAV1, CSAD, KRT15, PEG3, SRPX, BTBD3, CCDC81, ITPKB, TUBB6, AKR1D1, INSR, IL1RN, CLDN10, CILP

Decreased expression (250):
HAT1, CYP1B1, LIMCH1, HERPUD1, DLX2, EXT1, ENPP2, ITGAV, RPS4Y1, WNT5A, SPOCK1, SLIT2, HNMT, NXN, DEGS1, SSB, OBSL1, IL1R1, MMP7, FZD5, SCGB2A1, LDOC1, SRGN, TGFBI, TBX3,
PGC, UBE2E3, EPHX1, SFTPA2, CTSH, POSTN, ACKR3, IFI6, MECOM, NFATC3, TOX3, LGR5, MMP12, RAMP1, TNS3, SFTPC, IFT57, EPHB2, TNFSF10, TGM2, SORBS2, CDC42EP3, LRP4, GLS, KLK2,
NQO1, FBLN1, FOLR1, MAOA, PDZRN3, SLC25A12, ASRGL1, SCGB1D2, GORASP2, PFKL, KLK3, AKR1C3, ATP5MC3, OLA1, CADM1, ACP3, ELANE, FCER2, SMAD6, INSIG2, PKP4, TUBA4A, FZD2, AGR2, C4BPA,
SULF1, AMACR, PPP1R3C, DKK3, PLPP3, BARD1, PDGFRA, PLCB1, AKAP8, CHKB, PTPRM, H2BC12, H2BC5, DLX5, HSPE1, SFTPD, TMPRSS2, MOB4, ABCA3, H2AC25, PCGF2, SLC27A3, HIBCH, NDNF, LITAF,
CES1, CRYM, CYBRD1, COMT, IL17RB, CLDN3, MSX1, SH3BGRL, HPN, CAMK1, SLC1A1, KCNN4, EYA2, EPCAM, NUDT4, PENK, DHCR24, ERBB4, PTGES, CYP4B1, NAAA, DACH1, IFI30, KCNJ15, RBM47,
ELN, TRAF5, FGG, BAMBI, MICAL2, ZC3H15, LUM, IRX5, BIN1, EMP2, NEDD9, GGT1, SDC2, CRIP1, SMAD7, GGTLC1, MZT2A, ENAH, ABHD4, FSD1, NUPR1, SELENBP1, PBX3, CD99, FLNA,
CYP27B1, DES, DIO2, PWP1, DDR2, PCP4, LGR4, MTA1, SHC1, E2F2, CCL17, BMP2, ATIC, CST6, SULT1A1, SKI, HPCAL1, PSMD14, CD52, CACNA1D, RIN2, FADS3, DIXDC1, MPHOSPH8, UBXN4,
SCARB2, ATF2, COL4A3, BMPR2, GALNT3, RNH1, TMEM131, RAPSN, LAMB2, PGGHG, COL9A2, AGT, AGRN, CCN3, PGLS, RAI14, SH3YL1, RAB11FIP1, FLRT3, SLC19A1, DNAJA3, HIP1, LY6E, FHOD1, SEPTIN10,
ORM1, PMM1, TBL1X, AMDHD2, COBLL1, GOLIM4, PRR15L, ADGRE5, TM7SF2, SEPTIN2, TUFT1, CD74, PRSS8, GSTP1, FARP1, MFAP2, SOX17, ATG9A, COL4A5, ITGBL1, PDCD4, ANTKMT, APOA2, GPC3, DRAM1,
KCNG1, PTK7, TACC1, NFE2, TPM4, VCAN, KLHL23, METTL5, SH3GLB2, DNAJB2, RANBP2, MSRB1, LAMC1, ABCC4, RAB23, RTN2, RFX5, MBOAT7, SLC34A2, HNRNPA3, PRPF40A, PAQR4, ARHGEF4, KCNK3, CNPPD1
